Silenced gene: HERC5
Species: Homo sapiens
Database: CM4AI KOLF21J CRISPRi Gene Perturbation Atlas, Harmonizome

Up-regulated genes (262):
PRPF38B, C3AR1, CUBN, TCEANC, SGMS2, SLC26A7, MIXL1, SEMA3F, MUC22, WNT7B, SDF4, ADGB, SULT2B1, CARD6, A1CF, PPP6C, SH3TC2, PPT1, MYO7B, RASA4, SLC15A4, C5orf15, IFFO1, CFAP141, EIF3CL,
YBX1, NPFFR1, SLC49A3, PIH1D2, THPO, MND1, ITGB7, SSC5D, TCHH, TMEM184A, TDRD6, LDHC, PTPRC, SPDYE17, ENTPD3, GRIN2C, ATP2B2, SNUPN, FAM229B, GSTM5, AGK, TMEM229A, C5orf24, AGBL1, C5orf47,
TTC29, CPED1, CDH22, MC5R, ASCL5, UBXN10, THY1, CCDC17, ELFN1, FLT3LG, TMEM255A, RASAL2, SERPINE1, CDH10, FBXL22, ABCG5, ALDH1A2, C22orf23, GJB1, TMEM151A, GOLGA8B, ADGRE3, FGF4, ESRP1, CSTA,
PCNX3, FBXL16, CRISP1, NSD2, RAPSN, TMEM217, PGA5, SLC31A2, TMEM250, MPDU1, OTP, VIT, VN1R1, FN3K, CHIT1, ENTPD2, EFCC1, GLT8D2, LPA, RHOJ, PMFBP1, IRX5, SLC2A10, ZNF80, CLEC6A,
P2RY11, MANSC1, CLRN2, NRSN2, FBLN1, SERPINA10, SLC17A6, SEMG1, NPIPB7, SERPINB8, TMEM171, APOBEC3G, TMEM190, DPEP2, STOX2, NANOS2, GFRA3, PARP2, PSCA, FNDC8, PLA2G4A, CRX, GBA3, ITIH6, TMEM204,
RALGAPA2, HSPB2, PCDHA7, CDKN2A, RNASE9, LIMCH1, EFCAB3, HCRT, TUBA3D, EIF2S3B, ESAM, ARHGAP20, ANKRD34A, TAS2R1, FAM151A, PHOSPHO2, HHLA2, CAMK2A, GPRASP1, GLIPR1L1, UTRN, ANKRD61, CNGA4, SPATA16, MRPL37,
TNFAIP6, SOSTDC1, MPL, SLIT3, EPHA8, SPINK14, PSD2, CD34, MGAT4D, SPHKAP, SUSD2, CALHM5, HDAC6, PTPN7, SLC45A3, CAPSL, NXPH3, ARF6, PLD5, TMEM223, ABCG8, NXPE1, KRT17, PCDHB12, C10orf71,
DCAF12L1, ESPNL, DUSP13B, PP2D1, ASCL2, HJV, RPL10A, DLX3, CCDC184, ODAD1, BNC1, PLCD4, TWIST1, LYPD1, SLC6A1, LOXL4, SPATA9, KLHDC10, CYP26A1, CLDN9, ASMT, MLANA, CD38, RHOXF2, EPHA3,
H2BC17, TBX20, ATP2A1, CD80, ZNF256, IMPA2, PCDHB15, SHCBP1L, ADAM10, SEMA3G, NDP, KHDC3L, GOLGA6L7, GALNT5, CAVIN4, HSF5, KPNA7, CLDN34, RASA4B, MFAP4, VCL, TKT, C6orf163, CCDC170, CYP2C18,
PTPMT1, DNAAF9, PVALEF, CTSF, NME8, PHF24, CACNG3, PTGS1, PLXNA2, OPRL1, TRAPPC11, ZNF296, MYO1A, INTS7, PCDHGC5, MPHOSPH10, PLCXD3, SUGP2, CYP2E1, NTRK1, GPR35, NOL11, NPIPB15, MLXIPL, GALNT18,
SCN2A, RTN4RL1, ZNF534, MCCD1, DENND2D, PWP2, ACADSB, PWWP3B, ARNT2, TSSK6, RSL24D1, CDC42SE1
